# Clofarabine_HS-578T

Organism: Homo sapiens
Source: Harmonizome dataset Tahoe Therapeutics Tahoe 100M Perturbation Atlas
Set type: drug perturbation
Association: gene-drug perturbation associations by differential expression of gene following drug perturbation
Measurement: gene expression by RNA-seq

Clofarabine perturbation in HS-578T cell line (Tahoe Therapeutics)

Increased expression (100):
MYH9, TRIO, SERPINE1, MT2A, CXCL8, RPS6, RPS3, HSP90AB1, TIMP3, VEGFA, IGFBP3, NPM1, PLOD2, ITGA2, NDRG1, GOLGA4, HNRNPA2B1, KCNMA1, SPOCK1, UBR5, RPS8, BHLHE40, PDE10A, JARID2, MTSS1,
PTMA, SEC61A1, BNIP3L, COL5A1, TAPBP, CALR, RPS12, LOXL2, RPL37A, TMED9, RPS2, PDIA6, HIVEP2, RPS19, RPL36, ANKRD11, ERRFI1, GBE1, NAV2, SLC5A3, FNDC3B, ARRDC3, FMNL2, PPP1R15A, LDHA,
SPTBN1, ATP13A3, ITGA5, RACK1, VCAN, CTSB, TMF1, EFNA5, MYL6, AKAP12, RUNX1, B2M, PRRC2C, MSN, MAP4K4, KLF7, HSPA8, NFE2L1, RPL37, SQLE, CAMTA1, ELL2, PPFIBP1, RPL7, ZNF292,
PLAUR, GOLGB1, KMT2C, PRELID2, BRD2, RPL26, EEF1G, SMAD3, CADM1, UBA6, RPS21, TNIP1, MACF1, SHB, TIMP1, H1-4, EIF3E, RPL11, FLNB, RPL18, HNRNPDL, TMSB4X, MIER1, ESYT2, RPL35A

Decreased expression (100):
- FN1 (fibronectin 1)
- HSPA5 (heat shock protein family A (Hsp70) member 5)
- GAPDH (glyceraldehyde-3-phosphate dehydrogenase)
- VIM (vimentin)
- COL1A1 (collagen type I alpha 1 chain)
- NKAIN3 (sodium/potassium transporting ATPase interacting 3)
- IER3 (immediate early response 3)
- SPARC (secreted protein acidic and cysteine rich)
- SLC39A14 (solute carrier family 39 member 14)
- COL1A2 (collagen type I alpha 2 chain)
- LOX (lysyl oxidase)
- FTH1 (ferritin heavy chain 1)
- PABPC1 (poly(A) binding protein cytoplasmic 1)
- OSMR (oncostatin M receptor)
- PALLD (palladin, cytoskeletal associated protein)
- PHLDA1 (pleckstrin homology like domain family A member 1)
- VDAC1 (voltage dependent anion channel 1)
- YWHAZ (tyrosine 3-monooxygenase/tryptophan 5-monooxygenase activation protein zeta)
- EXT1 (exostosin glycosyltransferase 1)
- HMGA2 (high mobility group AT-hook 2)
- RPS24 (ribosomal protein S24)
- GNB1 (G protein subunit beta 1)
- GLIS3 (GLIS family zinc finger 3)
- FBN1 (fibrillin 1)
- ANKRD28 (ankyrin repeat domain 28)
- PXDN (peroxidasin)
- ERO1A (endoplasmic reticulum oxidoreductase 1 alpha)
- HSP90B1 (heat shock protein 90 beta family member 1)
- MBNL1 (muscleblind like splicing regulator 1)
- DPYD (dihydropyrimidine dehydrogenase)
- S100A10 (S100 calcium binding protein A10)
- EGR1 (early growth response 1)
- PARP14 (poly(ADP-ribose) polymerase family member 14)
- TRPS1 (transcriptional repressor GATA binding 1)
- BSG (basigin (Ok blood group))
- TPT1 (tumor protein, translationally-controlled 1)
- TMEM123 (transmembrane protein 123)
- TM4SF1 (transmembrane 4 L six family member 1)
- FKBP10 (FKBP prolyl isomerase 10)
- CD44 (CD44 molecule (IN blood group))
- F3 (coagulation factor III, tissue factor)
- SOD2 (superoxide dismutase 2)
- HLA-B (major histocompatibility complex, class I, B)
- CNTN5 (contactin 5)
- SLC25A36 (solute carrier family 25 member 36)
- VCL (vinculin)
- CAV1 (caveolin 1)
- PITPNB (phosphatidylinositol transfer protein beta)
- NABP1 (nucleic acid binding protein 1)
- SLC38A2 (solute carrier family 38 member 2)
- EHD2 (EH domain containing 2)
- EDIL3 (EGF like and discoidin domains 3)
- CCND1 (cyclin D1)
- SEMA5A (semaphorin 5A)
- PDE4D (phosphodiesterase 4D)
- ICAM1 (intercellular adhesion molecule 1)
- ABI3BP (ABI family member 3 binding protein)
- KDELR2 (KDEL endoplasmic reticulum protein retention receptor 2)
- HP1BP3 (heterochromatin protein 1 binding protein 3)
- TUBB (tubulin beta class I)
- ZNF207 (zinc finger protein 207)
- XPO7 (exportin 7)
- MAML2 (mastermind like transcriptional coactivator 2)
- CDH13 (cadherin 13)
- PDE3A (phosphodiesterase 3A)
- TUBA1B (tubulin alpha 1b)
- TKT (transketolase)
- CTSD (cathepsin D)
- POSTN (periostin)
- TBL1XR1 (TBL1X/Y related 1)
- CDH2 (cadherin 2)
- SLC7A2 (solute carrier family 7 member 2)
- HMCN1 (hemicentin 1)
- HMGB1 (high mobility group box 1)
- AFF4 (ALF transcription elongation factor 4)
- PLOD1 (procollagen-lysine,2-oxoglutarate 5-dioxygenase 1)
- GNS (glucosamine (N-acetyl)-6-sulfatase)
- ITGA11 (integrin subunit alpha 11)
- ERBIN (erbb2 interacting protein)
- TMEM158 (transmembrane protein 158)
- LMAN1 (lectin, mannose binding 1)
- NEK10 (NIMA related kinase 10)
- GLIPR1 (GLI pathogenesis related 1)
- ALCAM (activated leukocyte cell adhesion molecule)
- NREP (neuronal regeneration related protein)
- MT1X (metallothionein 1X)
- NFIX (nuclear factor I X)
- KHDRBS1 (KH RNA binding domain containing, signal transduction associated 1)
- MTPN (myotrophin)
- RAD21 (RAD21 cohesin complex component)
- GBP1 (guanylate binding protein 1)
- PDLIM5 (PDZ and LIM domain 5)
- RHEB (Ras homolog, mTORC1 binding)
- AFTPH (aftiphilin)
- HMGA1 (high mobility group AT-hook 1)
- KDELR3 (KDEL endoplasmic reticulum protein retention receptor 3)
- CALU (calumenin)
- WASF2 (WASP family member 2)
- SMIM14 (small integral membrane protein 14)
- HBP1 (HMG-box transcription factor 1)
